Thymol_NCI-H23
Homo sapiens, Harmonizome dataset Tahoe Therapeutics Tahoe 100M Perturbation Atlas

Thymol perturbation in NCI-H23 cell line (Tahoe Therapeutics)

Set type: drug perturbation
Association: gene-drug perturbation associations by differential expression of gene following drug perturbation
Measurement: gene expression by RNA-seq

Increased expression (100):
- AKAP12 (A-kinase anchoring protein 12)
- TXNRD1 (thioredoxin reductase 1)
- HSP90AB1 (heat shock protein 90 alpha family class B member 1)
- GRAMD1B (GRAM domain containing 1B)
- ERRFI1 (ERBB receptor feedback inhibitor 1)
- SLC2A3 (solute carrier family 2 member 3)
- PABPC1 (poly(A) binding protein cytoplasmic 1)
- XPO1 (exportin 1)
- TPM3 (tropomyosin 3)
- PRKDC (protein kinase, DNA-activated, catalytic subunit)
- TOP2A (DNA topoisomerase II alpha)
- EIF2AK2 (eukaryotic translation initiation factor 2 alpha kinase 2)
- ACTR2 (actin related protein 2)
- MKI67 (marker of proliferation Ki-67)
- HSP90B1 (heat shock protein 90 beta family member 1)
- KTN1 (kinectin 1)
- HSPA5 (heat shock protein family A (Hsp70) member 5)
- HNRNPU (heterogeneous nuclear ribonucleoprotein U)
- SCAF11 (SR-related CTD associated factor 11)
- ADAR (adenosine deaminase RNA specific)
- ENO1 (enolase 1)
- SMCHD1 (structural maintenance of chromosomes flexible hinge domain containing 1)
- KIF5B (kinesin family member 5B)
- KDM2A (lysine demethylase 2A)
- TFPI2 (tissue factor pathway inhibitor 2)
- HSPD1 (heat shock protein family D (Hsp60) member 1)
- MMP12 (matrix metallopeptidase 12)
- CALM2 (calmodulin 2)
- KPNB1 (karyopherin subunit beta 1)
- CCT3 (chaperonin containing TCP1 subunit 3)
- EEF1A1 (eukaryotic translation elongation factor 1 alpha 1)
- VIM (vimentin)
- LRPPRC (leucine rich pentatricopeptide repeat containing)
- KHDRBS1 (KH RNA binding domain containing, signal transduction associated 1)
- KPNA4 (karyopherin subunit alpha 4)
- SRP72 (signal recognition particle 72)
- CAMKMT (calmodulin-lysine N-methyltransferase)
- TLK1 (tousled like kinase 1)
- SPAG9 (sperm associated antigen 9)
- ZFAND3 (zinc finger AN1-type containing 3)
- CSNK1A1 (casein kinase 1 alpha 1)
- TLN1 (talin 1)
- ANXA5 (annexin A5)
- GOLGB1 (golgin B1)
- NIPBL (NIPBL cohesin loading factor)
- CENPF (centromere protein F)
- GOLGA4 (golgin A4)
- ZFR (zinc finger RNA binding protein)
- SRGAP1 (SLIT-ROBO Rho GTPase activating protein 1)
- IL6ST (interleukin 6 cytokine family signal transducer)
- CSDE1 (cold shock domain containing E1)
- ANKIB1 (ankyrin repeat and IBR domain containing 1)
- CANX (calnexin)
- SINHCAF (SIN3-HDAC complex associated factor)
- HSP90AA1 (heat shock protein 90 alpha family class A member 1)
- GLO1 (glyoxalase I)
- EML4 (EMAP like 4)
- PGK1 (phosphoglycerate kinase 1)
- SYNE2 (spectrin repeat containing nuclear envelope protein 2)
- MATR3 (matrin 3)
- NAMPT (nicotinamide phosphoribosyltransferase)
- ITGB1 (integrin subunit beta 1)
- TAX1BP1 (Tax1 binding protein 1)
- YWHAZ (tyrosine 3-monooxygenase/tryptophan 5-monooxygenase activation protein zeta)
- ZCCHC7 (zinc finger CCHC-type containing 7)
- WNK1 (WNK lysine deficient protein kinase 1)
- PHF20 (PHD finger protein 20)
- PDIA6 (protein disulfide isomerase family A member 6)
- UBE2K (ubiquitin conjugating enzyme E2 K)
- AKAP9 (A-kinase anchoring protein 9)
- YBX1 (Y-box binding protein 1)
- MAP3K20 (mitogen-activated protein kinase kinase kinase 20)
- RAB10 (RAB10, member RAS oncogene family)
- RSL1D1 (ribosomal L1 domain containing 1)
- SERBP1 (SERPINE1 mRNA binding protein 1)
- EPRS1 (glutamyl-prolyl-tRNA synthetase 1)
- ZNF292 (zinc finger protein 292)
- BRAF (B-Raf proto-oncogene, serine/threonine kinase)
- RNF169 (ring finger protein 169)
- ARHGAP5 (Rho GTPase activating protein 5)
- ANXA2 (annexin A2)
- PYGL (glycogen phosphorylase L)
- RUSC2 (RUN and SH3 domain containing 2)
- ROCK2 (Rho associated coiled-coil containing protein kinase 2)
- SUPT16H (SPT16 homolog, facilitates chromatin remodeling subunit)
- R3HDM2 (R3H domain containing 2)
- STK4 (serine/threonine kinase 4)
- TAOK1 (TAO kinase 1)
- SBNO1 (strawberry notch homolog 1)
- TBC1D5 (TBC1 domain family member 5)
- STAT1 (signal transducer and activator of transcription 1)
- ARID1A (AT-rich interaction domain 1A)
- COG5 (component of oligomeric golgi complex 5)
- GFPT1 (glutamine--fructose-6-phosphate transaminase 1)
- TULP3 (TUB like protein 3)
- KMT2A (lysine methyltransferase 2A)
- PPFIA1 (PPFI scaffold protein A1)
- BRCA1 (BRCA1 DNA repair associated)
- SENP6 (SUMO specific peptidase 6)
- IQGAP1 (IQ motif containing GTPase activating protein 1)

Decreased expression (100):
- TMSB10 (thymosin beta 10)
- MCL1 (MCL1 apoptosis regulator, BCL2 family member)
- RPS21 (ribosomal protein S21)
- TPT1 (tumor protein, translationally-controlled 1)
- HLA-B (major histocompatibility complex, class I, B)
- RPS3 (ribosomal protein S3)
- ACTG1 (actin gamma 1)
- MT2A (metallothionein 2A)
- RPL26 (ribosomal protein L26)
- RPL37A (ribosomal protein L37a)
- OSMR (oncostatin M receptor)
- PTMA (prothymosin alpha)
- PRELID2 (PRELI domain containing 2)
- ITPR2 (inositol 1,4,5-trisphosphate receptor type 2)
- GAPDH (glyceraldehyde-3-phosphate dehydrogenase)
- IFI6 (interferon alpha inducible protein 6)
- RPS19 (ribosomal protein S19)
- RPL34 (ribosomal protein L34)
- WNT2B (Wnt family member 2B)
- RPL23 (ribosomal protein L23)
- YBX3 (Y-box binding protein 3)
- RPS24 (ribosomal protein S24)
- MTHFD1L (methylenetetrahydrofolate dehydrogenase (NADP+ dependent) 1 like)
- RPL9 (ribosomal protein L9)
- EGR1 (early growth response 1)
- RPL36 (ribosomal protein L36)
- RYR3 (ryanodine receptor 3)
- RPL35A (ribosomal protein L35a)
- INTS6 (integrator complex subunit 6)
- AEBP2 (AE binding protein 2)
- PDE10A (phosphodiesterase 10A)
- NEK10 (NIMA related kinase 10)
- RPS10 (ribosomal protein S10)
- FMNL2 (formin like 2)
- IER3 (immediate early response 3)
- RPS15 (ribosomal protein S15)
- RPL37 (ribosomal protein L37)
- RPS27A (ribosomal protein S27a)
- AGAP1 (ArfGAP with GTPase domain, ankyrin repeat and PH domain 1)
- SHANK2 (SH3 and multiple ankyrin repeat domains 2)
- RPLP2 (ribosomal protein lateral stalk subunit P2)
- RPL28 (ribosomal protein L28)
- CCNL1 (cyclin L1)
- RPL11 (ribosomal protein L11)
- NABP1 (nucleic acid binding protein 1)
- SDK1 (sidekick cell adhesion molecule 1)
- GBE1 (1,4-alpha-glucan branching enzyme 1)
- LRRC23 (leucine rich repeat containing 23)
- THSD4 (thrombospondin type 1 domain containing 4)
- RPS23 (ribosomal protein S23)
- PRKCE (protein kinase C epsilon)
- NDRG1 (N-myc downstream regulated 1)
- HERC4 (HECT and RLD domain containing E3 ubiquitin protein ligase 4)
- RPS12 (ribosomal protein S12)
- RPL38 (ribosomal protein L38)
- RPL27 (ribosomal protein L27)
- MYL12B (myosin light chain 12B)
- EXT1 (exostosin glycosyltransferase 1)
- RPL32 (ribosomal protein L32)
- PRH1 (proline rich protein HaeIII subfamily 1)
- YWHAB (tyrosine 3-monooxygenase/tryptophan 5-monooxygenase activation protein beta)
- FMN1 (formin 1)
- TRIM59 (tripartite motif containing 59)
- RPL36A (ribosomal protein L36a)
- RPS17 (ribosomal protein S17)
- NTSR1 (neurotensin receptor 1)
- BRD2 (bromodomain containing 2)
- ZSWIM6 (zinc finger SWIM-type containing 6)
- DNAH14 (dynein axonemal heavy chain 14)
- STYK1 (STY kinase 1)
- MDGA2 (MAM domain containing glycosylphosphatidylinositol anchor 2)
- RPS8 (ribosomal protein S8)
- MT1X (metallothionein 1X)
- RPS29 (ribosomal protein S29)
- GSTP1 (glutathione S-transferase pi 1)
- RIMS2 (regulating synaptic membrane exocytosis 2)
- RPL19 (ribosomal protein L19)
- RPS4X (ribosomal protein S4 X-linked)
- RPS13 (ribosomal protein S13)
- RAB7A (RAB7A, member RAS oncogene family)
- RPL8 (ribosomal protein L8)
- NCOA7 (nuclear receptor coactivator 7)
- RPL31 (ribosomal protein L31)
- ANKS1B (ankyrin repeat and sterile alpha motif domain containing 1B)
- RCC1 (regulator of chromosome condensation 1)
- GPX4 (glutathione peroxidase 4)
- SLC8A1 (solute carrier family 8 member A1)
- HNRNPA2B1 (heterogeneous nuclear ribonucleoprotein A2/B1)
- EIF4A1 (eukaryotic translation initiation factor 4A1)
- POTEF (POTE ankyrin domain family member F)
- SRSF6 (serine and arginine rich splicing factor 6)
- FTL (ferritin light chain)
- VCL (vinculin)
- SLC25A51 (solute carrier family 25 member 51)
- FUS (FUS DNA/RNA binding protein)
- PPP1R10 (protein phosphatase 1 regulatory subunit 10)
- MIDN (midnolin)
- ARMH4 (armadillo like helical domain containing 4)
- KDM4B (lysine demethylase 4B)
- TPM2 (tropomyosin 2)
